Mef2a KD mouse GSE47150 sample 367
Mus musculus, Enrichr library Gene Perturbations from GEO

Study: GSE47150
Set type: genes differentially expressed after knockdown, knockout, mutation or overexpression of the named gene
Resource: http://www.ncbi.nlm.nih.gov/geo/

Up-regulated or higher (326):
Rtn3 Ndufa12 Ddn Rps3a1 Tubb5 BC094435 Gpm6a Tubb2a-ps2 Stmn3 Rplp0 Rpl18a Gm5526 Atp1b1 Map1lc3a Nrgn Higd2a Ckb Mpc1 Rps11 Gm12191 Ndufa8 LOC100503721 Rpl37rt Elob Tmsb4x
Rpl6 Stmn2 Atp6v0c Ubc Cox7a2 Ywhah H3f5 Mt2 Psmb6 Pabpc1 Ppp1ca Rtn1 Itm2c Acot7 Atp6ap1 Mt1 Rpl28 Rpl13 Gm10269 Rpsa Tcp1 Tecr Rplp1 Pgrmc1 Nsg2
Wasf1 Gabarap Mlf2 Ptma Chchd2 Cd81 Snx17 Uqcrh Rpl18 Tspan13 Vcp Dbi Ftl1 Rplp2 Psmb4 Gm16374 Atp5me Atp6ap2 Fez1 Hint1 Pgam1 Rpl24 Nme1 Rps21 Cst3
Atp6v0e2 Uba52 Rps24 Rps15a Eif5a Psma2 Zbtb18 Rpl10a Olig1 Dpysl2 Mfge8 Rps27rt Tspyl4 Oaz1 Chst1 Cpe Actb Sparcl1 Rpl31-ps12 Gm5805 Eif4a2 Bex3 Snx3 Fth1 Eif3f
Slc25a4 Rpl3 Rps26 Bsg Ldha Ppp2r1a Uqcrb Rpl19 Dstn Amph Uchl1 Rps23 D430019H16Rik Rpl11 Nedd8 Selenow Gm8225 Akr1a1 Stmn1 Pkm Ly6h Iqschfp Rpl4 Nptn Slc3a2
Mif Rps8 Rpl8 Sqle Stmn4 Gng3 Tpi1 Ap2m1 Ero1a Gpi1 Thy1 Atp5mf Sdhb Rps29 GM19558 Ywhae Pfn2 App Cntn1 Ppia Eef2 Uqcrfs1 Dner Mrfap1 Rab3a
Rpl17-ps10 Tuba1b Bex2 Hsp90ab1 Chgb Tuba1a Vti1b Gap43 Cox5b Rps28 Atp6v0d1 Ctxn1 Bhlhe22 Ppib Hsbp1 Rps4x Gm13363 Ndfip1 Coxfa4 Rpl26 Aco2 Rpl31-ps17 Bnip3 Rpl23a Ndufa3
Cox4i1 Aplp1 Rheb Gapdh Gm2710 Hmgn2-ps1 Vps28 Gm10335 Mt3 Septin5 Nckap1 Rpl9 Psap Uqcrc1 Rps17 Rpl23 Rpl39-ps1 Rpl38 Oaz1-ps Rpl17-ps9 LOC630855 Tmsb10 Arhgdig Basp1 Cct6a
Rpl13a Eef1g Pebp1 Cd24a Calr Rps6-ps4 Gm4076 Gm6788 Vdac3 Rps7 Aldoc Cfl1 Eef1a1 Rpl35a Olfm1 Cct5 Crmp1 Psmb7 Enc1 Ubb-ps Cox6b1 LOC100048552 Gnb2 Fnbp1l Morf4l1
Nrep Fabp7 Gm9790 Mdh2 Naca Actg1 Tubb2a Gm10268 Bex1 Uqcrc2 Acat2 Myl6 Eno1b Pgk1 Arhgdia Vdac2 Rps14 Snap25 Eif4a1 Eef1a2 Arpc2 Uqcr11 Morf4l2 Eif1b Mien1
Rps10 Aldoa Atp6v1a Vdac1 Rpl37a Calm2 Tspan3 Snap47 Apoe Tsc22d1 Serpine2 Gm12508 Laptm4a Ptges3 Hspa8 Rpl41 Rbbp7 Ctnnb1 Ndrg4 Rps20 GM19420 Hspd1 Rps18-ps6 Tubb2b Nnat
Oxct1 Atp5mc3 Prnp Rpl15 Ndufb5 Hsp90aa1 Rps15 Atp5f1d Tkt Rpl32 Atp5f1a Ldhb Dynll1 Rps5 LOC100503055 Snca Ndufa1 Tubb3 Rpl36al Rpl36a Cox6a1 Ndufc1 Atp5pb Serinc1 GM3601 Gm10709
Gm16409 Rps16-ps2 Rps2 Nme2 Gm13430 Tma7 Cox6c Atp5pd Atp5pf Rpl10 Morf4l1-ps1 Vsnl1 Pdcd5 Ywhaq Rps27a Rpl7a Eef1b2 LOC100044627 Gpx4 Cox5a Rpl35 Ndufa13 Ndufv3 Ywhab Tomm6

Down-regulated or lower (274):
Tdrg1, Oaf, Itgb1bp1, Mtmr12, Fabp5, Sp2, Zfp217, Fmo1, Blvrb, Ccdc47, Hdac7, Zfp688, Reg3b, Tinf2, Tmem14c, C1rb, Bgn, Olfml2a, Bloc1s1, Atcay, Thap11, Klk1, Ifi30, Fam149a, Fmc1,
Sftpb, Sh3bp1, Kif2c, Ctbp1, Amy2a4, Flcn, Lyz1, Snrpd1, 4930442G15Rik, Ap1b1, Tnp1, Aars1, Rev1, Rnase1, Slc9d1, Aldh3a2, Cyp4a10, Slc44a2, Sh3pxd2b, Sema4a, Cyp2e1, Aars2, Eno1, Nmur2, Mcpt4,
Eml3, Ferry3, Wdr36, Csn1s2a, Hey2, Lrrc74b, Faap24, Ahcy, Cnot8, Abi3, Serping1, Ercc5, Csk, Bambi-ps1, Xkr5, Coq2, Wdhd1, Olfml1, Ntan1, Jpt2, Sec23b, Ntsr1, Sirt2, Sh2d3c, Ctrb1,
Rdm1, Nifk, Ctif, Slc4a2, Mars1, Cse1l, Slc30a7, Gpc1, Coro2b, Fah, Hdac4, Gamt, Pls3, Nfe2l1, Entpd2, Ncapd2, Ccnd3, LOC100504120, Pex11a, Tuft1, Iffo1, Pex13, Ier5, Adat3, Mgst1,
Etv5, Defa-rs10, Kera, Allc, Ptp4a1, Galt, Hes1, Rnf122, Sdc1, 4930552P12Rik, Rasa3, Serpinf1, Cela3b, Leng8, Prss35, Armcx2, Ndufb3, Ube2a, Snrpd2, Rhox13, LOC664787, E2f2, Vps26a, Lim2, 1110038F14Rik,
Tspyl5, Fkbp8, Capn2, Gm1965, Tent5c, Hspb9, Krt1, Zbed6, Chn2, Ang2, Matn2, Brinp1, Pxdn, Lamp1, Ift70b, Hey1, Rnaseh2c, Maea, Slc6a8, Tmem175, Defa5, Col6a1, Sumo2, Gga2, Slc25a15,
Prelid3a, Gm14226, Ddx42, Dad1, Bzw2, Rangrf, Zfp750, Bach2, Glmp, Ears2, Wdr38, Dhx35, BC055324, Mgat4b, Tnfaip1, Fau, Ndufa2, Cela1, Nop2, Lrrc19, Mex3b, Vamp8, Cyp4a14, Wrap53, Copg1,
Pvalb, U2af1, Nr1h2, Dnajc7, St6galnac2, Tlcd1, Fkbp10, Ebp, Zc3h12a, Bhmt, Lrif1, Ulbp1, Gchfr, Ugt2b37, Bbs5, Pon1, Txk, Oas1h, Acaa1a, Atf4, Mael, Hps4, Tnfrsf18, Polg2, Garin2,
Csprs, Mapkapk3, S1pr3, Grhl1, Zfp74, Robo4, Mex3c, Ypel5, Tpsg1, Tpst2, Sf3b4, Pdia4, Sft2d3, Dcp2, Zc3h18, Ubqln3, Dusp6, Mfap5, Rps6, Rpl7l1, Prps1l3, Rab11fip5, Spg21, Sav1, Sec13,
Srpk1, Cenpi, Gstt3, Pitpna, Oxct2a, Nucb1, Tmem184b, Ms4a1, Dppa5a, Cmas, Npdc1, Asb6, Smim7, Git1, Rgcc, Popdc3, Rai2, Map7d1, Carlr, Oca2, Hba-x, Myl12a, Idh3b, Tekt4, Spanxn4,
Sgtb, Cdh1, Smarcal1, Cdsn, Hdac1, Otud1, Gpr61, 2210016L21Rik, Inpp5a, Nsmce4a, Vcpkmt, Clu, Cyp2d26, Myoz1, Tbc1d10c, Pheta1, Hmgb1l, Commd4, Mrpl37, Nbeal2, Efl1, Ticam1, Cops8, Emg1
